Organism: Homo sapiens
Source: CM4AI KOLF21J CRISPRi Gene Perturbation Atlas, Harmonizome

Up-regulated genes (261):
ACER1 ACSL6 ACSM5 ADAM2 ADAM32 ADCY5 ADGRA1 ADGRF5 ADGRG7 AGAP2 AGTR1 AK4 AK6 ANGPTL3 ANKRD33 ANKRD61 ANKS4B ANTKMT APOL1 AQP9 ARHGAP24 ARRDC5 ASB10 ATP6V0D2 AURKB
B4GALT1 BAAT BANF2 BEST4 BHLHA9 BTC BUD13 C11orf87 C13orf46 C17orf107 C2orf66 C3orf49 C8G CA11 CALM1 CARNS1 CATSPERT CCDC78 CCDC86 CD22 CDC20B CEACAM20 CEMP1 CEP164 CFAP299
CGB7 CHI3L2 CHMP3 CHRM1 CIMIP6 CLDN1 CLDN16 CLEC11A CLRN1 CMPK2 CNOT11 CNTFR COX4I2 CRYGA CTAGE9 CTDSPL CWH43 CYSRT1 DDX49 DEFB131A DEPDC1 DGAT2L6 DKK1 DNAI1 DNAJC22
DNASE1L2 DRC7 DRD3 ECM1 ELAVL4 ELOVL3 ENTPD8 ENY2 EZR F2 FABP12 FAM131C FAM177B FAM240B FAM240C FAM81B FRMPD1 FXR1 GALNT5 GBA3 GCKR GCNT3 GJB1 GML GOLGA8H
GPR149 GPR22 GSC GUCY2C HAO1 HGD HKDC1 HLA-DOB HSPA8 HTR6 ICAM1 IFIT2 IGF2BP2 IL23R IL2RA IQSEC3 IRF8 IRX5 ISL1 ISL2 ITGA8 ITGAM ITK JADE1 KCNJ1
KCNJ16 KCNK9 KIF20A KIF4B KLK12 KRT3 KRT83 LAMA2 LGI1 LHFPL7 LOC124900467 LSM14B LSM7 LYZL6 MAJIN MC5R MCIDAS MEOX1 MICU3 MID2 MIP MISP MNX1 MPIG6B MTX3
MUC6 MUCL3 MYO9B MYPN NAP1L1 NAT16 NDST4 NEU4 NEUROD2 NFILZ NLRP3 NMUR2 NOTO NOX1 NPAP1 NPBWR1 NPLOC4 NT5C1A NT5C1B NT5DC4 OR1A1 OR2L2 OR2T8 OR6B3 OR8A1
OR9Q1 OSR1 OTOF PARD3 PCDHGC4 PCNX3 PDE6C PDZD9 PGAM4 PHF24 PIP4K2B PLA2G12B PLPP4 PLVAP PNMA8B PPEF2 PPFIA3 PPIB PROZ PRSS38 PSD2 PTPN22 RAB44 RCOR3 RFPL2
RGPD4 RHNO1 RIOK1 RNPC3 S100A1 S100A14 SAMD7 SCIMP SEMA3C SEPTIN12 SERTAD1 SKOR1 SLC52A1 SLC7A4 SLC9A3 SLITRK1 SMIM26 SORBS2 SOX1 SP6 SPACA5 SPATA22 SPATA31H1 SPDYE1 ST6GALNAC2
ST8SIA4 STMND1 SURF6 SWAP70 TAL2 TEX26 TGM3 TGM4 TLR7 TMEM121 TMEM35B TMEM98 TMPO TMPRSS13 TMPRSS3 TMPRSS4 TOP2A TPTE TRIML1 TSPAN1 TYRP1 UBALD2 UBE2D1 UBE2G2 UCP3
ULBP1 UMOD VAX2 WNT16 WNT3A WNT9B XAF1 ZNF34 ZNF418 ZNF594 ZNF888

Silenced gene: HNRNPAB
